Organism: Homo sapiens
Source: Enrichr library LINCS L1000 Chem Pert
Set type: genes differentially expressed after treatment with a drug or compound
Resource: https://clue.io/

Up-regulated or higher (39):
- ACTB (actin beta)
- ACTL7B (actin like 7B)
- ADSL (adenylosuccinate lyase)
- AKAP13 (A-kinase anchoring protein 13)
- AKR1C3 (aldo-keto reductase family 1 member C3)
- APOE (apolipoprotein E)
- ARHGAP33 (Rho GTPase activating protein 33)
- ARID5B (AT-rich interaction domain 5B)
- ARL4D (ARF like GTPase 4D)
- ART1 (ADP-ribosyltransferase 1)
- B9D2 (B9 domain containing 2)
- BCR (BCR activator of RhoGEF and GTPase)
- C5 (complement C5)
- CBFA2T2 (CBFA2/RUNX1 partner transcriptional co-repressor 2)
- CCNA2 (cyclin A2)
- CCNH (cyclin H)
- CDHR1 (cadherin related family member 1)
- CETN1 (centrin 1)
- CLEC4A (C-type lectin domain family 4 member A)
- COL4A3 (collagen type IV alpha 3 chain)
- DBP (D-box binding PAR bZIP transcription factor)
- DDB2 (damage specific DNA binding protein 2)
- DNAJC6 (DnaJ heat shock protein family (Hsp40) member C6)
- DUSP10 (dual specificity phosphatase 10)
- EHMT1 (euchromatic histone lysine methyltransferase 1)
- EP400 (E1A binding protein p400)
- EPB41L2 (erythrocyte membrane protein band 4.1 like 2)
- ERLIN1 (ER lipid raft associated 1)
- FGA (fibrinogen alpha chain)
- GTF2E2 (general transcription factor IIE subunit 2)
- HBB (hemoglobin subunit beta)
- ITPR1 (inositol 1,4,5-trisphosphate receptor type 1)
- NAXD (NAD(P)HX dehydratase)
- NOTCH1 (notch receptor 1)
- PKIG (cAMP-dependent protein kinase inhibitor gamma)
- RAP1GAP (RAP1 GTPase activating protein)
- RTCB (RNA 2',3'-cyclic phosphate and 5'-OH ligase)
- SYK (spleen associated tyrosine kinase)
- XBP1 (X-box binding protein 1)

Down-regulated or lower (32):
PARM1, ZSCAN12, ARHGAP19, KCNA2, ZNF79, PSG3, ZNF783, SYNRG, PRAMEF11, HNRNPH3, DTNB, LPGAT1, NFIB, NHLRC2, AQP1, ENDOU, COMMD8, ZNHIT2, CYLC1, ZNF839, HSPG2, ARHGAP22, APBB2, ZNHIT6, PKLR,
L1CAM, KRT5, NPEPL1, SMYD3, ZYX, RASA1, HTR3A

Set: CPC019 VCAP 6H-wortmannin-10.0
